# Integrated Map Ab Exp2 GSE148974 1

Organism: Mus musculus
Source: Enrichr library RNAseq Automatic GEO Signatures Mouse
Set type: genes differentially expressed between conditions of a GEO RNA-seq study

Up-regulated or higher (250):
Pnck Bmp1 Dnmt3a Jup Evi5l Plekhg6 Eno2 Bex2 Uspl1 Lamc1 Tpd52 Ffar2 Chordc1 Ankrd37 Camkk1 Sort1 Garre1 Zmym3 Zbtb1 Pebp1 Jade3 Plod2 H2-Oa Zfp410 Efna3
Shf Blmh Celf5 Fbxo21 Vipr1 Unc119 Qsox1 Nfe2l1 Nedd4 Golm2 Duoxa1 Syngr1 Khdrbs3 Nucks1 Zbtb12 a Zfp275 Dbi Trappc2 Igfbp4 Susd1 Extl1 Sde2 Cbx2 Lrrc59
Trim29 Nbdy Pafah1b3 Pcbp2 Pdk3 Hs3st3b1 Hmgn2 Abcd3 Zfand3 Hr Lgr6 Zfp184 Ube4b Akt2 Dock5 Id2 Scmh1 Plekho2 Pbxip1 Ska2 Zfp61 Arhgef2 Sgk3 Pianp Cstf2t
Ptk7 Aldh4a1 Usp44 Ppp6r3 Cks1b Mllt6 Dnah17 Rbpms2 Osbpl5 Nol4l Mtf2 Efna2 Krabd3 Cul7 Emilin1 Rpgr Gm26566 Nab2 Cep170 Acy3 Dcst1 Tspan6 Wdr73 Armcx2 Hmga1b
Tigd5 Rtl5 Kif7 Chst1 Pja2 Tollip Tcf20 Pdcd1 Rgs7bp Abi3 Uhmk1 Gprasp2 Rbm19 Magi1 Mtmr4 Egr1 Dbn1 Fam234b Gnl3l Fgf13 Cd27 Uchl1 Arhgef17 Pld4 Aldh7a1
Arf3 Thumpd1 Bpnt1 Dcst2 Akap6 Igf2 Mbnl1 AI846148 Ptms F2r Ddah2 Pdia3 Cbx6 Mfap2 Tusc2 Dnaja1 Dynll1 Kitl Spry4 Lrrc42 Zfp24 Trib2 Klc1 Maged1 C2cd2l
As3mt Msantd4 Gpr65 Hfm1 Phf23 Fnta Mccc1 Dcaf7 Ppp6c Slc39a14 Nicn1 Lbh Mtap Caly Mex3a Uqcrq Dlg4 Mtln Tmt1b Eng Prxl2a Basp1 Armcx1 Zfp968-ps Cd81
Flna Fbxw8 Homer2 Cnih2 Caskin2 Suv39h1 Snx27 Pmvk Wsb2 Ndrg4 Lrrn4 Mis12 Abcb4 Pgpep1 Zfp667 Ywhag Dmwd Il12rb1 Lsm1 Ppme1 Kcnip2 Dennd5a Prps2 Rab33a Tmem40
Phc1 Mcam Tdg-ps2 Rab27a Mrs2 Egfl7 Ttc3 Ndufa12-ps Tlr12 Nlgn2 Pank1 Pipox Zfp385a Sox12 Grm4 Grik5 Ppp1cb Prkar2b Epb41l5 Ephx3 Tspyl3 Cacng4 Tdg-ps BC023829 Zdhhc17
Itga5 Bmal1 Tnfrsf1a Rbm24 Nemp1 Pfn2 Nlrc3 Zscan18 Fbxo25 Ptov1 Gm33707 Usp22 Atp6v1g1 Rab34 Shank3 Lgals3 Smad6 Rorc Agl Traf4 Axin2 Pafah1b2 Msl1 Pdxk Mob1a

Down-regulated or lower (250):
1700056E22Rik, A430005L14Rik, Abca1, Abca7, Abcc1, Abcd1, Abhd5, Aff3, Akr1c13, Ankrd13b, Antxr2, Apol7e, Arl4c, Asb13, Atp8a2, AW011738, BC021614, Btg1, Ccdc107, Ccdc124, Ccdc17, Ccdc88c, Cd101, Cd44, Cd47,
Celf2, Cep89, Cfap77, Chmp2a, Chpf2, Cish, Cox18, Ctif, Ctla4, Cyp2s1, Ddx60, Dhrsx, Dis3l, Dnajc14, Dnajc4, Dnase2a, Dtx3l, Eef2kmt, Egr3, Ehd3, Eif2ak2, Eif4a2, Elac1, Ermard, Faap20,
Fah, Fahd2a, Faim, Fbxw4, Flt3l, Fndc10, Fosl2, Fyb1, Gbp5, Gbp6, Gbp7, Gclc, Gdpd5, Gfod1, Gimap1, Gm15280, Gm17971, Gm18716, Gm20403, GM21962, Gm28042, Gm28374, Gm2a, Gm43302, Gm8730,
Gm9625, Gngt2, Gpr108, Grn, Gsdmd, Gucy1a1, Gvin3, H2-Aa, H2-K1, H2-M3, H2-T22, H2-T23, Habp4, Hdhd5, Helz2, Hipk2, Ier5, Ifi203, Ifi27l2a, Ifi47, Ifih1, Ifit2, Ifnar1, Ifngr1, Igsf23,
Igtp, Iigp1c, Il18bp, Il4ra, Insl6, Irf1, Irf2, Irf2bp2, Irf7, Irf8, Irf9, Irgm1, Isg20, Itga4, Itga6, Kcnq5, L1cam, Lad1, Lats2, Lgals9, Lipa, Lmntd2, Lratd2, Lrig1, Lrrc3b,
Lrrk1, Ly6a, Macf1, Map3k14, Map3k8, Mapk8ip3, Mapkapk2, Mapkapk3, Mapre2, Mdfic, Mettl27, Mindy1, Mroh1, Naaa, Nabp2, Nampt, Nbn, Nfkb1, Nfkb2, Nfkbia, Nlrc5, Notch1, Nox1, Ntn1, Ntpcr,
Nudt22, Oas2, Ocel1, Odc1, Osmr, P2rx4, Parp14, Parp6, Parp9, Pced1a, Pecam1, Pgap6, Phyh, Pigq, Pik3ip1, Pitpnc1, Pitpnm1, Pkn1, Pkp4, Prrc2c, Prss16, Psmb10, Pxylp1, Rabepk, Rad18,
Rbms1, Rcbtb2, Rcsd1, Relb, Retreg2, Rhbdd3, Rinl, Rnf31, RP23-385G14.1, RP23-41B18.5, RP24-560O24.2, Rpl19-ps11, Rtp4, Samd10, Sat1, Scyl1, Sdhaf1, Sesn3, Sfrp2, Siral2, Slc19a2, Slc23a4, Slc25a45, Slc3a2, Slfn9,
Slu7, Snx10, Snx14, Spsb1, Srgn, Stat1, Stt3b, Tap1, Tap2, Tapbp, Tas1r3, Tbc1d5, Tbx6, Tcn2, Tent4a, Tgtp2, Tmem106a, Tmem143, Tmem192, Tmem62, Tmem80, Tnfrsf9, Tor3a, Trac, Trav13-4-dv7,
Trav16d-dv11, Trav9d-3, Trav9n-3, Trim12c, Trim34a, Triobp, Ttc17, Uba7, Ugp2, Utrn, Vps13b, Vwa8, Wdfy1, Wnk1, Wnt5b, Xaf1, Zbp1, Zbtb42, Zc3hav1, Zdhhc24, Zfp524, Zfp784, Zfp97, Zfp987, Zgpat

Study: GSE148974
